Gene set: colistin-2851
Species: Homo sapiens
Database: Enrichr library Old CMAP
Set type: genes differentially expressed after treatment with a drug or compound
Resource: http://www.broadinstitute.org/cmap/

Up-regulated or higher (100):
- ACADS (acyl-CoA dehydrogenase short chain)
- AKAP8L (A-kinase anchoring protein 8 like)
- AKT2 (AKT serine/threonine kinase 2)
- ALCAM (activated leukocyte cell adhesion molecule)
- ALPK1 (alpha kinase 1)
- AMPD1 (adenosine monophosphate deaminase 1)
- APAF1 (apoptotic peptidase activating factor 1)
- ASAP3 (ArfGAP with SH3 domain, ankyrin repeat and PH domain 3)
- ATM (ATM serine/threonine kinase)
- BRF1 (BRF1 general transcription factor IIIB subunit)
- CACNA1H (calcium voltage-gated channel subunit alpha1 H)
- CAMK2B (calcium/calmodulin dependent protein kinase II beta)
- CASP2 (caspase 2)
- CBLIF (cobalamin binding intrinsic factor)
- CD101 (CD101 molecule)
- CD58 (CD58 molecule)
- CDC42BPA (CDC42 binding protein kinase alpha)
- CERS4 (ceramide synthase 4)
- CFLAR (CASP8 and FADD like apoptosis regulator)
- CIDEB (cell death inducing DFFA like effector b)
- DBT (dihydrolipoamide branched chain transacylase E2)
- DIO2 (iodothyronine deiodinase 2)
- DMPK (DM1 protein kinase)
- ECE1 (endothelin converting enzyme 1)
- EIF4EBP2 (eukaryotic translation initiation factor 4E binding protein 2)
- EPOR (erythropoietin receptor)
- ESR2 (estrogen receptor 2)
- EZR (ezrin)
- FBXO9 (F-box protein 9)
- FFAR2 (free fatty acid receptor 2)
- FGF5 (fibroblast growth factor 5)
- GINS4 (GINS complex subunit 4)
- GNL3L (G protein nucleolar 3 like)
- HFE (homeostatic iron regulator)
- IDS (iduronate 2-sulfatase)
- KCNG1 (potassium voltage-gated channel modifier subfamily G member 1)
- KCNH2 (potassium voltage-gated channel subfamily H member 2)
- KHK (ketohexokinase)
- KLF2 (KLF transcription factor 2)
- KLHL22 (kelch like family member 22)
- KLHL29 (kelch like family member 29)
- KYAT1 (kynurenine aminotransferase 1)
- LIMCH1 (LIM and calponin homology domains 1)
- LOC100134713
- LOC100286937
- MBTD1 (mbt domain containing 1)
- MGC12488
- MIER2 (MIER family member 2)
- MINDY3 (MINDY lysine 48 deubiquitinase 3)
- MMRN2 (multimerin 2)
- MRTFA (myocardin related transcription factor A)
- NPIPB15 (nuclear pore complex interacting protein family member B15)
- OR2F1 (olfactory receptor family 2 subfamily F member 1)
- PCDHB11 (protocadherin beta 11)
- PCDHB12 (protocadherin beta 12)
- PCDHB13 (protocadherin beta 13)
- PCM1 (pericentriolar material 1)
- PDE12 (phosphodiesterase 12)
- PI15 (peptidase inhibitor 15)
- PIGQ (phosphatidylinositol glycan anchor biosynthesis class Q)
- PLIN2 (perilipin 2)
- PPFIA3 (PPFI scaffold protein A3)
- PPIL2 (peptidylprolyl isomerase like 2)
- PPP1R9A (protein phosphatase 1 regulatory subunit 9A)
- PRKAR1B (protein kinase cAMP-dependent type I regulatory subunit beta)
- PRMT2 (protein arginine methyltransferase 2)
- RABGAP1 (RAB GTPase activating protein 1)
- RAD52 (RAD52 DNA repair protein)
- RARA (retinoic acid receptor alpha)
- RHOBTB2 (Rho related BTB domain containing 2)
- RNGTT (RNA guanylyltransferase and 5'-phosphatase)
- RPS4Y1 (ribosomal protein S4 Y-linked 1)
- RRBP1 (ribosome binding protein 1)
- SEMA3F (semaphorin 3F)
- SERPINE2 (serpin family E member 2)
- SFI1 (SFI1 centrin binding protein)
- SIDT2 (SID1 transmembrane family member 2)
- SIX2 (SIX homeobox 2)
- SLC17A2 (solute carrier family 17 member 2)
- SLC7A8 (solute carrier family 7 member 8)
- SLN (sarcolipin)
- SMG6 (SMG6 nonsense mediated mRNA decay factor)
- STAG3L1 (STAG3 cohesin complex component like 1 (pseudogene))
- TAOK1 (TAO kinase 1)
- TGFBR3 (transforming growth factor beta receptor 3)
- THNSL2 (threonine synthase like 2)
- TMC6 (transmembrane channel like 6)
- TMEM63A (transmembrane protein 63A)
- TRIB2 (tribbles pseudokinase 2)
- TRIM10 (tripartite motif containing 10)
- TUBA3C (tubulin alpha 3c)
- ULK2 (unc-51 like autophagy activating kinase 2)
- USP22 (ubiquitin specific peptidase 22)
- USP34 (ubiquitin specific peptidase 34)
- YIF1B (Yip1 interacting factor homolog B, membrane trafficking protein)
- ZMYND8 (zinc finger MYND-type containing 8)
- ZNF175 (zinc finger protein 175)
- ZNF3 (zinc finger protein 3)
- ZNF652 (zinc finger protein 652)
- ZNF76 (zinc finger protein 76)

Down-regulated or lower (100):
- GNA14 (G protein subunit alpha 14)
- VASH2 (vasohibin 2)
- CAMK1 (calcium/calmodulin dependent protein kinase I)
- GATA4 (GATA binding protein 4)
- ATAD3A (ATPase family AAA domain containing 3A)
- ELMO3 (engulfment and cell motility 3)
- TMEM51 (transmembrane protein 51)
- OTUB2 (OTU deubiquitinase, ubiquitin aldehyde binding 2)
- SPINK4 (serine peptidase inhibitor Kazal type 4)
- MBNL3 (muscleblind like splicing regulator 3)
- DENND2B (DENN domain containing 2B)
- NOCT (nocturnin)
- GSTM2 (glutathione S-transferase mu 2)
- ARHGEF17 (Rho guanine nucleotide exchange factor 17)
- ERCC6 (ERCC excision repair 6, chromatin remodeling factor)
- RPL23AP32 (ribosomal protein L23a pseudogene 32)
- GEMIN8 (gem nuclear organelle associated protein 8)
- MYO1D (myosin ID)
- DNM1 (dynamin 1)
- ZFP37 (ZFP37 zinc finger protein)
- VPS33A (VPS33A core subunit of CORVET and HOPS complexes)
- DGCR11 (DiGeorge syndrome critical region gene 11)
- OSTF1 (osteoclast stimulating factor 1)
- METTL16 (methyltransferase 16, RNA N6-adenosine)
- POR (cytochrome p450 oxidoreductase)
- SPON2 (spondin 2)
- TARP (TCR gamma alternate reading frame protein)
- IMPACT (impact RWD domain protein)
- GASK1B (golgi associated kinase 1B)
- INPP5J (inositol polyphosphate-5-phosphatase J)
- ZCWPW1 (zinc finger CW-type and PWWP domain containing 1)
- CLGN (calmegin)
- FAM131A (family with sequence similarity 131 member A)
- PLA2G10 (phospholipase A2 group X)
- ZNF639 (zinc finger protein 639)
- ZNF813 (zinc finger protein 813)
- ATP13A2 (ATPase cation transporting 13A2)
- GK3 (glycerol kinase 3)
- SETD1A (SET domain containing 1A, histone lysine methyltransferase)
- MVP (major vault protein)
- ZNF654 (zinc finger protein 654)
- ZDHHC14 (zDHHC palmitoyltransferase 14)
- CHML (CHM like Rab escort protein)
- COQ6 (coenzyme Q6, monooxygenase)
- IRF1 (interferon regulatory factor 1)
- ZNF606 (zinc finger protein 606)
- SNAPC2 (small nuclear RNA activating complex polypeptide 2)
- PMP22 (peripheral myelin protein 22)
- CTDP1 (CTD phosphatase 1)
- CLIP4 (CAP-Gly domain containing linker protein family member 4)
- REPS2 (RALBP1 associated Eps domain containing 2)
- THRAP3 (thyroid hormone receptor associated protein 3)
- ACOT8 (acyl-CoA thioesterase 8)
- PTK6 (protein tyrosine kinase 6)
- STARD5 (StAR related lipid transfer domain containing 5)
- TCTN1 (tectonic family member 1)
- INF2 (inverted formin 2)
- KIAA0319L (KIAA0319 like)
- AIRIM (AFG2 interacting ribosome maturation factor)
- XRCC3 (X-ray repair cross complementing 3)
- KREMEN2 (kringle containing transmembrane protein 2)
- WDR33 (WD repeat domain 33)
- SUV39H1 (SUV39H1 histone lysine methyltransferase)
- FAM204A (family with sequence similarity 204 member A)
- ZNF557 (zinc finger protein 557)
- PRAMEF11 (PRAME family member 11)
- KCNN4 (potassium calcium-activated channel subfamily N member 4)
- NLK (nemo like kinase)
- GLCE (glucuronic acid epimerase)
- PLA2G3 (phospholipase A2 group III)
- FKBPL (FKBP prolyl isomerase like)
- PLCXD1 (phosphatidylinositol specific phospholipase C X domain containing 1)
- SYCP2 (synaptonemal complex protein 2)
- LOC100170939
- PACS1 (phosphofurin acidic cluster sorting protein 1)
- FAAH (fatty acid amide hydrolase)
- ZNF35 (zinc finger protein 35)
- TNS2 (tensin 2)
- LOC390998
- ZNF768 (zinc finger protein 768)
- CIDEC (cell death inducing DFFA like effector c)
- CABIN1 (calcineurin binding protein 1)
- SIK1 (salt inducible kinase 1)
- PLEKHM2 (pleckstrin homology and RUN domain containing M2)
- BAP1 (BRCA1 associated deubiquitinase 1)
- NR1H2 (nuclear receptor subfamily 1 group H member 2)
- TMEM254 (transmembrane protein 254)
- CWC25 (CWC25 spliceosome associated protein)
- TRAPPC13 (trafficking protein particle complex subunit 13)
- TBX19 (T-box transcription factor 19)
- RAB36 (RAB36, member RAS oncogene family)
- NLRX1 (NLR family member X1)
- FILIP1L (filamin A interacting protein 1 like)
- CTNNBIP1 (catenin beta interacting protein 1)
- C5 (complement C5)
- VPS54 (VPS54 subunit of GARP complex)
- LOC100288387
- TENT5C (terminal nucleotidyltransferase 5C)
- TRPC4AP (transient receptor potential cation channel subfamily C member 4 associated protein)
- ZNF623 (zinc finger protein 623)
